Gene set: Indacaterol (maleate)_SHP-77
Species: Homo sapiens
Database: Harmonizome dataset Tahoe Therapeutics Tahoe 100M Perturbation Atlas
Description: Indacaterol (maleate) perturbation in SHP-77 cell line (Tahoe Therapeutics)
Set type: drug perturbation
Association: gene-drug perturbation associations by differential expression of gene following drug perturbation
Measurement: gene expression by RNA-seq

Increased expression (100):
- GPC6 (glypican 6)
- MCL1 (MCL1 apoptosis regulator, BCL2 family member)
- SNAP25 (synaptosome associated protein 25)
- PELI2 (pellino E3 ubiquitin protein ligase family member 2)
- SGIP1 (SH3GL interacting endocytic adaptor 1)
- CHGB (chromogranin B)
- DOCK5 (dedicator of cytokinesis 5)
- SMOC1 (SPARC related modular calcium binding 1)
- IGFBP2 (insulin like growth factor binding protein 2)
- VGF (VGF nerve growth factor inducible)
- STC1 (stanniocalcin 1)
- RORA (RAR related orphan receptor A)
- TMSB4X (thymosin beta 4 X-linked)
- GRB10 (growth factor receptor bound protein 10)
- HSP90B1 (heat shock protein 90 beta family member 1)
- DGKD (diacylglycerol kinase delta)
- PGK1 (phosphoglycerate kinase 1)
- GBE1 (1,4-alpha-glucan branching enzyme 1)
- NDRG1 (N-myc downstream regulated 1)
- TRA2A (transformer 2 alpha homolog)
- HIVEP2 (HIVEP zinc finger 2)
- PRPF3 (pre-mRNA processing factor 3)
- MYH9 (myosin heavy chain 9)
- INHBA (inhibin subunit beta A)
- COPA (coat protein complex I subunit alpha)
- FAM13A (family with sequence similarity 13 member A)
- CRY1 (cryptochrome circadian regulator 1)
- APP (amyloid beta precursor protein)
- ERRFI1 (ERBB receptor feedback inhibitor 1)
- CHD1 (chromodomain helicase DNA binding protein 1)
- CAMTA1 (calmodulin binding transcription activator 1)
- COL22A1 (collagen type XXII alpha 1 chain)
- PCBP3 (poly(rC) binding protein 3)
- EYA2 (EYA transcriptional coactivator and phosphatase 2)
- PITPNC1 (phosphatidylinositol transfer protein cytoplasmic 1)
- PSME4 (proteasome activator subunit 4)
- CACNA1A (calcium voltage-gated channel subunit alpha1 A)
- RPH3AL (rabphilin 3A like (without C2 domains))
- IGFBP5 (insulin like growth factor binding protein 5)
- MARCHF6 (membrane associated ring-CH-type finger 6)
- ANKRD10 (ankyrin repeat domain 10)
- ZEB1 (zinc finger E-box binding homeobox 1)
- KIF26B (kinesin family member 26B)
- GPATCH2L (G-patch domain containing 2 like)
- KDM3A (lysine demethylase 3A)
- ZSWIM6 (zinc finger SWIM-type containing 6)
- DIP2C (DIP2 acetate--CoA ligase C (putative))
- PPP6R3 (protein phosphatase 6 regulatory subunit 3)
- PTCHD4 (patched domain containing 4)
- SNTG1 (syntrophin gamma 1)
- CAMK1D (calcium/calmodulin dependent protein kinase ID)
- TSPYL2 (TSPY like 2)
- NRG1 (neuregulin 1)
- FAF1 (Fas associated factor 1)
- ESRRG (estrogen related receptor gamma)
- RALGAPA2 (Ral GTPase activating protein catalytic subunit alpha 2)
- SLC5A3 (solute carrier family 5 member 3)
- FNIP1 (folliculin interacting protein 1)
- TM9SF3 (transmembrane 9 superfamily member 3)
- ARIH1 (ariadne RBR E3 ubiquitin protein ligase 1)
- RABGEF1 (RAB guanine nucleotide exchange factor 1)
- PAPOLA (poly(A) polymerase alpha)
- NINL (ninein like)
- PTK2 (protein tyrosine kinase 2)
- PPP1R15A (protein phosphatase 1 regulatory subunit 15A)
- CCNY (cyclin Y)
- RIMBP2 (RIMS binding protein 2)
- PPP2R2A (protein phosphatase 2 regulatory subunit Balpha)
- ACBD3 (acyl-CoA binding domain containing 3)
- CNOT2 (CCR4-NOT transcription complex subunit 2)
- VEGFA (vascular endothelial growth factor A)
- JAM3 (junctional adhesion molecule 3)
- TPST1 (tyrosylprotein sulfotransferase 1)
- MXI1 (MAX interactor 1, dimerization protein)
- DNAJC1 (DnaJ heat shock protein family (Hsp40) member C1)
- POLR2B (RNA polymerase II subunit B)
- ARGLU1 (arginine and glutamate rich 1)
- ADARB2 (adenosine deaminase RNA specific B2 (inactive))
- RPTOR (regulatory associated protein of MTOR complex 1)
- RBM39 (RNA binding motif protein 39)
- ZMYM2 (zinc finger MYM-type containing 2)
- NELL1 (neural EGFL like 1)
- B2M (beta-2-microglobulin)
- LIFR (LIF receptor subunit alpha)
- RAB3GAP2 (RAB3 GTPase activating non-catalytic protein subunit 2)
- ELP2 (elongator acetyltransferase complex subunit 2)
- GPBP1 (GC-rich promoter binding protein 1)
- EIF4B (eukaryotic translation initiation factor 4B)
- SREBF2 (sterol regulatory element binding transcription factor 2)
- MED13L (mediator complex subunit 13L)
- NANOS1 (nanos C2HC-type zinc finger 1)
- CEMIP (cell migration inducing hyaluronidase 1)
- SPSB1 (splA/ryanodine receptor domain and SOCS box containing 1)
- SYNCRIP (synaptotagmin binding cytoplasmic RNA interacting protein)
- BACE2 (beta-secretase 2)
- ST18 (ST18 C2H2C-type zinc finger transcription factor)
- TOP3A (DNA topoisomerase III alpha)
- ADGRL3 (adhesion G protein-coupled receptor L3)
- YTHDC1 (YTH N6-methyladenosine RNA binding protein C1)
- TPP2 (tripeptidyl peptidase 2)

Decreased expression (100):
- HSP90AA1 (heat shock protein 90 alpha family class A member 1)
- TENM1 (teneurin transmembrane protein 1)
- PDE10A (phosphodiesterase 10A)
- GAPDH (glyceraldehyde-3-phosphate dehydrogenase)
- PTMA (prothymosin alpha)
- TOP2A (DNA topoisomerase II alpha)
- FTL (ferritin light chain)
- CALCA (calcitonin related polypeptide alpha)
- PCSK1 (proprotein convertase subtilisin/kexin type 1)
- PDE4B (phosphodiesterase 4B)
- TXNRD1 (thioredoxin reductase 1)
- CENPF (centromere protein F)
- POTEF (POTE ankyrin domain family member F)
- RPS6 (ribosomal protein S6)
- HSPD1 (heat shock protein family D (Hsp60) member 1)
- PBX3 (PBX homeobox 3)
- LOC112694756 (uncharaterized LOC112694756)
- NCKAP5 (NCK associated protein 5)
- HSP90AB1 (heat shock protein 90 alpha family class B member 1)
- RIMS2 (regulating synaptic membrane exocytosis 2)
- PEG10 (paternally expressed 10)
- CDH12 (cadherin 12)
- SLC7A2 (solute carrier family 7 member 2)
- ACTG1 (actin gamma 1)
- RPL8 (ribosomal protein L8)
- GRIK1 (glutamate ionotropic receptor kainate type subunit 1)
- WWOX (WW domain containing oxidoreductase)
- PABPC1 (poly(A) binding protein cytoplasmic 1)
- KCND2 (potassium voltage-gated channel subfamily D member 2)
- PEX5L (peroxisomal biogenesis factor 5 like)
- PRKDC (protein kinase, DNA-activated, catalytic subunit)
- RNF213 (ring finger protein 213)
- ARB2A (ARB2 cotranscriptional regulator A)
- GPHN (gephyrin)
- RPS8 (ribosomal protein S8)
- STAT1 (signal transducer and activator of transcription 1)
- RPL23 (ribosomal protein L23)
- PDE4D (phosphodiesterase 4D)
- TTC28 (tetratricopeptide repeat domain 28)
- PLCB1 (phospholipase C beta 1)
- ROBO1 (roundabout guidance receptor 1)
- TUBB (tubulin beta class I)
- NKAIN2 (sodium/potassium transporting ATPase interacting 2)
- RAD51B (RAD51 paralog B)
- SERBP1 (SERPINE1 mRNA binding protein 1)
- PCBP2 (poly(rC) binding protein 2)
- TOX (thymocyte selection associated high mobility group box)
- ID2 (inhibitor of DNA binding 2)
- ATP5F1E (ATP synthase F1 subunit epsilon)
- FAM162A (family with sequence similarity 162 member A)
- NRXN1 (neurexin 1)
- SASH1 (SAM and SH3 domain containing 1)
- RPS19 (ribosomal protein S19)
- SYT1 (synaptotagmin 1)
- RPL7 (ribosomal protein L7)
- FOXP1 (forkhead box P1)
- PKM (pyruvate kinase M1/2)
- RTN4 (reticulon 4)
- PDIA3 (protein disulfide isomerase family A member 3)
- RPLP1 (ribosomal protein lateral stalk subunit P1)
- NLGN1 (neuroligin 1)
- MKI67 (marker of proliferation Ki-67)
- RPL19 (ribosomal protein L19)
- NUCKS1 (nuclear casein kinase and cyclin dependent kinase substrate 1)
- TUBB4B (tubulin beta 4B class IVb)
- UBB (ubiquitin B)
- LDHA (lactate dehydrogenase A)
- PSMA7 (proteasome 20S subunit alpha 7)
- PITPNM2 (phosphatidylinositol transfer protein membrane associated 2)
- RPL11 (ribosomal protein L11)
- H1-0 (H1.0 linker histone)
- TRIM9 (tripartite motif containing 9)
- KHDRBS1 (KH RNA binding domain containing, signal transduction associated 1)
- MAP1B (microtubule associated protein 1B)
- RPLP0 (ribosomal protein lateral stalk subunit P0)
- SMC1A (structural maintenance of chromosomes 1A)
- ADAR (adenosine deaminase RNA specific)
- EIF4A1 (eukaryotic translation initiation factor 4A1)
- TUBA1B (tubulin alpha 1b)
- SMC4 (structural maintenance of chromosomes 4)
- CADM1 (cell adhesion molecule 1)
- KIAA0825 (KIAA0825)
- RPS27 (ribosomal protein S27)
- EEF2 (eukaryotic translation elongation factor 2)
- MARCKS (myristoylated alanine rich protein kinase C substrate)
- CNTNAP2 (contactin associated protein 2)
- UBC (ubiquitin C)
- RPS27A (ribosomal protein S27a)
- SPIDR (scaffold protein involved in DNA repair)
- HMGB1 (high mobility group box 1)
- STAU2 (staufen double-stranded RNA binding protein 2)
- SEPTIN7 (septin 7)
- MDGA2 (MAM domain containing glycosylphosphatidylinositol anchor 2)
- SLC36A4 (solute carrier family 36 member 4)
- RPS25 (ribosomal protein S25)
- RIGI (RNA sensor RIG-I)
- P4HB (prolyl 4-hydroxylase subunit beta)
- ASCC3 (activating signal cointegrator 1 complex subunit 3)
- CALM1 (calmodulin 1)
- MBNL2 (muscleblind like splicing regulator 2)
